# Alpelisib_NCI-H596

Organism: Homo sapiens
Source: Harmonizome dataset Tahoe Therapeutics Tahoe 100M Perturbation Atlas
Set type: drug perturbation
Association: gene-drug perturbation associations by differential expression of gene following drug perturbation
Measurement: gene expression by RNA-seq

Alpelisib perturbation in NCI-H596 cell line (Tahoe Therapeutics)

Increased expression (100):
MYO1E, HSP90AA1, JMJD1C, SLC12A2, EPS8, MED13L, FN1, RPS3, EIF1, MT2A, ZNF644, LMO7, TTC17, DSCAM, GMDS, FAT1, BIRC6, ABHD2, SERPINE1, PPP1R15A, APLP2, ARIH1, RABGEF1, RPS8, NFAT5,
B2M, RAD51B, MYO10, RPL26, AKAP12, SND1, EGFR, SPAG9, MAP4K4, PARD3, HNRNPC, SMYD3, PTK2, EZR, ZSWIM6, IGF1R, ZBTB20, RPL11, RAB5A, SPRED2, LOC102724023, TPT1, LDHA, CD44, GAPDH,
NDRG1, GPRC5A, SEMA4B, PICALM, VIM, ARID4B, ITGB1, PLOD2, ERC2, AHNAK, SMURF1, DLG1, CALR, UBE2E2, CAMKMT, TTC3, LPP, MYH14, RPS11, CCNI, COL6A3, RPL15, PUM1, BAIAP2L1, GPHN,
RPS29, VCL, RPL12, RPS23, RTN4, MTDH, P4HB, RPS2, RPS6, ERO1A, BRD2, CANX, CNOT2, KTN1, EIF4G3, SLC7A11, ARPC2, NCOR1, KMT2E, SLC38A1, SMAD3, RERE, RPL9, H3-3B, ANKRD17

Decreased expression (100):
PHLDB2 PSD3 DOCK4 CD55 RBPJ PDE4D PRRC2C PDE10A PKM EEF2 ANKRD11 TBC1D8 RPS19 FAM13A TRIO ALCAM NAMPT PUM2 PDLIM5 RAP1B TXNRD1 MYOF PCCA HSPA5 DST
GOLGA4 FNDC3A EFNA5 HELZ SYAP1 HIVEP2 RORA FLNB MACF1 ANKRD12 MYCBP2 FTL UBR5 RICTOR ACTG1 HSP90AB1 CRIM1 NALF1 ASPH WSB1 CXCL8 NPM1 RPLP2 IQGAP1 SBF2
TMSB10 STC1 IMMP2L KMT2C ITCH RPS27A FBXO11 ELL2 AFDN PITPNC1 ASAP1 ERRFI1 PABPC1 NAP1L1 DNAJC5 RPL37A SCD FNDC3B RPS12 FNIP1 IGF2BP2 TNS3 AGAP1 FTH1 NPAS2
JUN PTMA ZNF292 BTBD9 RPL34 KANSL1 RPL23 OGA ANXA2 RPL35A YWHAQ HNRNPA2B1 PRKCA HSP90B1 RPLP1 MED13 ASH1L GBE1 RRBP1 ZFAND3 IGFBP3 TBC1D5 ENO1 PARP14 NACA
